Organism: Homo sapiens
Source: Harmonizome dataset NIBR DRUG-seq U2OS MoA Box Gene Expression Profiles
Set type: drug perturbation
Association: gene-drug perturbation associations by differential expression of gene following drug perturbation
Measurement: gene expression by RNA-seq

Increased expression (6):
APRT, CSNK2B, PGLYRP2, CST3, QTRT1, ROMO1

Gene set: AA-98-FJ71_0.01uM
Dose=0.01uM, Anisindione, gamma carboxylation inhibitor targeting GGCX (Novartis, 2197)
Link: https://pubchem.ncbi.nlm.nih.gov/compound/2197
